BRD-K64800655_PHA-793887_HT29_24_h_1.11_um
Homo sapiens, Harmonizome dataset LINCS L1000 CMAP Signatures of Differentially Expressed Genes for Small Molecules

Set type: small molecule perturbation
Association: gene-small molecule associations by differential expression of gene following small molecule perturbation
Measurement: gene expression by L1000 assay

Increased expression (69):
- TFAP2A (transcription factor AP-2 alpha)
- DHRS2 (dehydrogenase/reductase 2)
- PI3 (peptidase inhibitor 3)
- ODC1 (ornithine decarboxylase 1)
- KRT6A (keratin 6A)
- NBL1 (NBL1, DAN family BMP antagonist)
- TNFRSF10B (TNF receptor superfamily member 10b)
- H2AC6 (H2A clustered histone 6)
- COL13A1 (collagen type XIII alpha 1 chain)
- OPN3 (opsin 3)
- DSP (desmoplakin)
- LAMA3 (laminin subunit alpha 3)
- CA2 (carbonic anhydrase 2)
- MACF1 (microtubule actin crosslinking factor 1)
- PHLDA1 (pleckstrin homology like domain family A member 1)
- ATP1A1 (ATPase Na+/K+ transporting subunit alpha 1)
- SERPINB5 (serpin family B member 5)
- SLC6A14 (solute carrier family 6 member 14)
- SPATS2L (spermatogenesis associated serine rich 2 like)
- CAV1 (caveolin 1)
- KLK7 (kallikrein related peptidase 7)
- INPP1 (inositol polyphosphate-1-phosphatase)
- AKR1B10 (aldo-keto reductase family 1 member B10)
- CDKN1A (cyclin dependent kinase inhibitor 1A)
- SPAG4 (sperm associated antigen 4)
- H2BC5 (H2B clustered histone 5)
- TUBB2A (tubulin beta 2A class IIa)
- LDLR (low density lipoprotein receptor)
- RAB27A (RAB27A, member RAS oncogene family)
- FHL2 (four and a half LIM domains 2)
- GPX3 (glutathione peroxidase 3)
- FABP4 (fatty acid binding protein 4)
- CTNND1 (catenin delta 1)
- ATP10D (ATPase phospholipid transporting 10D (putative))
- PDZK1IP1 (PDZK1 interacting protein 1)
- LAMC2 (laminin subunit gamma 2)
- H2BC6 (H2B clustered histone 6)
- H2BC12 (H2B clustered histone 12)
- TFF1 (trefoil factor 1)
- CCDC68 (coiled-coil domain containing 68)
- KRT18 (keratin 18)
- FOSL1 (FOS like 1, AP-1 transcription factor subunit)
- KRT14 (keratin 14)
- ATP6V1D (ATPase H+ transporting V1 subunit D)
- H1-2 (H1.2 linker histone, cluster member)
- H2BC12L (H2B clustered histone 12 like)
- FLRT2 (fibronectin leucine rich transmembrane protein 2)
- CCND1 (cyclin D1)
- LAMB3 (laminin subunit beta 3)
- ANXA3 (annexin A3)
- FZD5 (frizzled class receptor 5)
- FGL2 (fibrinogen like 2)
- 1060P11.3
- KLK10 (kallikrein related peptidase 10)
- KRT16 (keratin 16)
- FOLR1 (folate receptor alpha)
- PHLDA2 (pleckstrin homology like domain family A member 2)
- CXCL11 (C-X-C motif chemokine ligand 11)
- SERPINB1 (serpin family B member 1)
- ANKRD10 (ankyrin repeat domain 10)
- TOB1 (transducer of ERBB2, 1)
- ITGA3 (integrin subunit alpha 3)
- CLTB (clathrin light chain B)
- AREG (amphiregulin)
- ITGA6 (integrin subunit alpha 6)
- MAFF (MAF bZIP transcription factor F)
- SIK1 (salt inducible kinase 1)
- SAT1 (spermidine/spermine N1-acetyltransferase 1)
- STK17A (serine/threonine kinase 17a)

Decreased expression (60):
- AEBP1 (AE binding protein 1)
- ALOX5 (arachidonate 5-lipoxygenase)
- ANP32E (acidic nuclear phosphoprotein 32 family member E)
- AQP3 (aquaporin 3 (Gill blood group))
- ARHGDIB (Rho GDP dissociation inhibitor beta)
- AUTS2 (activator of transcription and developmental regulator AUTS2)
- BNIP3 (BCL2 interacting protein 3)
- CA12 (carbonic anhydrase 12)
- CCNA2 (cyclin A2)
- CHEK2 (checkpoint kinase 2)
- CNDP2 (carnosine dipeptidase 2)
- CP (ceruloplasmin)
- CXCL12 (C-X-C motif chemokine ligand 12)
- CYB5A (cytochrome b5 type A)
- DCLK1 (doublecortin like kinase 1)
- DCN (decorin)
- DLGAP5 (DLG associated protein 5)
- ENPP2 (ectonucleotide pyrophosphatase/phosphodiesterase 2)
- FBLN5 (fibulin 5)
- GATA2 (GATA binding protein 2)
- GLUL (glutamate-ammonia ligase)
- GRIA2 (glutamate ionotropic receptor AMPA type subunit 2)
- H4C3 (H4 clustered histone 3)
- HDAC6 (histone deacetylase 6)
- HSPA2 (heat shock protein family A (Hsp70) member 2)
- IDH2 (isocitrate dehydrogenase (NADP(+)) 2)
- IFI16 (interferon gamma inducible protein 16)
- IFITM1 (interferon induced transmembrane protein 1)
- IFITM2 (interferon induced transmembrane protein 2)
- IGL (immunoglobulin lambda locus)
- KCNS3 (potassium voltage-gated channel modifier subfamily S member 3)
- KIF20A (kinesin family member 20A)
- LBR (lamin B receptor)
- LDHB (lactate dehydrogenase B)
- LOXL1 (lysyl oxidase like 1)
- LTF (lactotransferrin)
- MME (membrane metalloendopeptidase)
- MMP7 (matrix metallopeptidase 7)
- NOP53 (NOP53 ribosome biogenesis factor)
- NRN1 (neuritin 1)
- PARP2 (poly(ADP-ribose) polymerase 2)
- PHGDH (phosphoglycerate dehydrogenase)
- PLTP (phospholipid transfer protein)
- POLE2 (DNA polymerase epsilon 2, accessory subunit)
- PSAT1 (phosphoserine aminotransferase 1)
- PTGDS (prostaglandin D2 synthase)
- PYCR1 (pyrroline-5-carboxylate reductase 1)
- RPS6KA2 (ribosomal protein S6 kinase A2)
- RUBCNL (rubicon like autophagy enhancer)
- SMARCA2 (SWI/SNF related BAF chromatin remodeling complex subunit ATPase 2)
- SMC4 (structural maintenance of chromosomes 4)
- SORL1 (sortilin related receptor 1)
- SPARC (secreted protein acidic and cysteine rich)
- STMN1 (stathmin 1)
- TMEM47 (transmembrane protein 47)
- TMPO (thymopoietin)
- TOP2A (DNA topoisomerase II alpha)
- TYMS (thymidylate synthetase)
- UGT2B28 (UDP glucuronosyltransferase family 2 member B28)
- VTCN1 (V-set domain containing T cell activation inhibitor 1)
